TMEM200B
Homo sapiens, CM4AI KOLF21J CRISPRi Gene Perturbation Atlas, Harmonizome

Up-regulated genes (255):
CPLANE2, LOC112694756, DGAT2L6, LRRC31, TEX11, HSPD1, LCK, RPL3L, KCNIP3, CFAP276, CEACAM8, OR51M1, LRRC36, CLEC4G, CD177, APOA5, PLSCR5, ANO3, NLRP9, KLK14, OR51L1, LRRC24, PTGDR2, ZNF677, ASGR2,
RIPK3, ZNF99, HROB, ETF1, GDF7, MTNR1B, TSEN54, STX11, TEX46, CCER2, ACY3, TICAM2, CD160, OR14A16, FOXN4, TBC1D3L, PARL, DHRS2, RYBP, SLC6A17, H3C13, SPRY2, ITGB3, RERGL, KIF12,
TEX13B, TMEM138, F2, ANKRD29, METTL16, NOB1, MAPK4, ACKR1, TMEM272, UTP14A, RAD21L1, AAMP, BNIP5, SYNPO2L, PPP1R3C, C1orf105, ATAD3C, GPAT2, LCNL1, C11orf42, AOC1, PIH1D2, PALMD, MATCAP2, GPR52,
OR10A3, NRN1, BOLL, HNRNPA0, KCNE1, FABP12, ZIC4, NPFFR1, ST8SIA4, STOML1, RAMACL, RRAD, GSC, TMEM132E, APOB, KCNK7, CASP9, KLHL33, CES3, LRRC74B, ZNF791, UBE2R2, CTAGE9, SHE, NR1H4,
SLC1A7, AGAP2, ANXA1, ERAS, IYD, TUBG2, NDUFC1, ALX4, POMC, TREX2, SLC15A5, TCEA3, PDZK1IP1, SPRN, ADAM9, CIDEA, SLC22A13, DHH, FAM3D, IQCN, GBX1, ACP7, CACNA2D2, PTGIR, ZNF865,
FCER1G, CPLX4, PRDM7, SCRG1, CAPN11, DHRS7, ASB17, PTPN7, SF3B6, LAPTM4A, TEX12, FXYD3, MCM3, ROPN1B, CARD16, SHOX, MZT1, PTPRQ, FGF23, CYP2F1, PSMD5, GATA2, EXOC3L4, DLG1, OLAH,
TAS2R42, SHANK2, C11orf58, EPX, PLA2G2C, DCAF4L1, ADAM20, PPM1A, KRTCAP3, CHST9, PLIN1, NTSR1, DRC5, DEFB134, PLEKHH3, ACVRL1, FAM177B, LYL1, NRIP2, HMX2, NGB, XKR3, BCL7C, CEP128, IFIT1B,
CLCNKA, CCNO, ATP5ME, MAP1LC3C, PNLIPRP2, SIGLEC9, ZNF366, CPA3, SV2A, PAX5, STK35, RSAD2, PPBP, STRC, LONRF3, LYPD1, CISD1, KIF19, UBE2L5, OTOA, BNIP3L, SPON1, PIK3C2G, TMEM236, PORCN,
PIWIL3, ARHGAP44, KIF2B, ASPH, ASB7, PROKR1, HHIPL2, LY96, ANKRD20A1, MAP3K12, PGLYRP1, ADAM29, OR8D4, BPTF, GATA5, MUCL3, GIPC2, FGF7, ABHD2, TREH, JPT1, PPP1R14B, DMRTC1B, LCN9, GP1BB,
UBA7, XPNPEP2, AZIN2, SDS, CPZ, EFHB, PGR, NUDT18, RPL9, TBC1D28, MISP3, MTTP, GAD1, MMP3, CRELD1, PHYHIPL, EVPLL, CDRT15L2, SMIM17, CSDC2, ATAD3A, NEDD9, ARHGDIB, DLEC1, PADI6,
TPPP, FGFBP1, CSNK2A3, KCNV1, CAMK2A
